Gene list: BRD-K74150320
Species: Homo sapiens
Database: Harmonizome dataset LINCS L1000 CMAP Chemical Perturbation Consensus Signatures
Set type: small molecule perturbation
Association: gene-small molecule associations by differential expression of gene following small molecule perturbation
Measurement: gene expression by L1000 assay

Increased expression (226):
ATP1A1 FLNB POTEKP BLTP2 PBX2P1 YBX1 NUDT3 PPP1R13L CPNE7 LRP5 TBC1D1 MARK2 SERPINE1 NUCLEOLIN FHL3 PLEC MEN1 CCND3 SRF IBSP EIF4H EPS8L2 STEAP3 KCNN4 CTNNA1
SSRP1 BID SEPTIN11 DPP3 SF3B4 RAB3D ART1 INPPL1 DRC11 ALDH18A1 CASR PIP4K2B GPX7 OBSL1 ZBTB7B PDCD6IP ITGA10 RELA SNRNP200 NDUFA10 TSPAN32 TRIP12 RHOD SMARCC1 TGFB1
SSBP3 ADRB3 PORCN TUBB2A RETSAT KDM2A KDELR1 RHBDF2 SENP3 YWHAZ KDM1A COL11A2 JAK1 PSMB5 STX10 PPP1CA LRFN4 ARHGEF1 FSTL3 RPS8 PCBP1 SLC29A2 SF3B2 ARHGEF17 CNN2
IVNS1ABP GFUS HNRNPUL2 PPP1R14B B4GALT1 KDSR PRMT5 ARCN1 BGN TMEM248 ELK1 AQP5 ELN WDR1 AARS1 CFAP298 PWP2 MUC5AC DHX9 GCGR HMGA1 LIMK1 FLOT2 CLIC3 ENG
JPT2 SV2A FGD1 THY1 MPRIP GRK2 PRB1 SERPINH1 HIVEP3 ENTREP3 TNC ACAN FLII FBXL2 DENND6B YBX3 TMEM43 PABPC1 CCT8 CHST3 TET3 MAP3K10 PRB4 APLP2 POGK
THRAP3 ARAP1 AMBN NDUFV2 ILRUN CAMSAP1 SART1 PPP2CB POLR3D WASF2 MAPKAP1 SERPINE2 LPO PHF10 AQP1 B4GAT1 PLCB2 PAX9 SF3B1 GSTM1 GRHPR CAD UPF1 URI1 SEC14L1
SLC25A22 HSPB1 CYTH2 CSDE1 TCOF1 CLCF1 SON RND2 EMILIN1 SEC14L2 EMP1 WIZ RUSC2 SIPA1L3 H2BC9 GPR12 GPC1 TP73 RPN2 PRRC2B MDFI EDAR DDR1 BLMH GPR35
ACTA2 ARHGEF16 PRDX1 GSTM2 UBE2M TPX2 ATP13A2 SLC7A5 PTDSS1 RPS6KA4 HUWE1 STK11 RAC2 VCP COPS8 PITX1 PRKDC HLCS DHRS9 CDK5R1 PODXL SNED1 XRCC5 CDK5RAP2 DVL3
ALDOA ZNF638 ITPR3 CAPG ABCF2 ACTN1 CTPS1 CYP26A1 FBXO41 BMP1 SMARCA5 SLC3A2 PLPPR2 SH2D2A CARS1 SLC35C1 STT3A CKAP5 TRAF2 COL1A1 CBL SPTLC2 SLC5A5 UBAP2L CBX6
HNRNPC

Decreased expression (206):
PYROXD1 YARS2 BMP2K ZNF140 THAP10 NDUFB2-AS1 ZNF770 MAN2A2 PTGER4 ANGEL2 TSNAX STEEP1 FAM13B ING3 NDE1 MPHOSPH9 PLGRKT RHOQ LYRM1 TXK DNAJB14 ATF1 NAA16 SMPDL3A PDCL
JADE3 IL15 MRPS11 COQ7 C10orf88 KIF16B CNOT2 ZFAND6 KRABD4 FERRY3 COX16 KRAS UQCR11 KLK3 ADAMTS5 RECQL GINS3 PSG1 TMBIM4 UPK3A TTC23 CSTF2T ZSCAN5A MIA3 SLC44A1
SLC16A7 SLC4A8 HSPBAP1 R3HCC1L ZCCHC10 DCUN1D1 GPR157 VSIG10 CDADC1 BAG5 TRIM52 TTBK2 PDGFRL FAM204A CEP135 OSR2 CUL5 TIGAR DET1 FAABTP RADX PCCB FBXO21 GULP1 CADM1
HELLS HOXD1 WRNIP1 GOLGA1 PLEKHA5 FANCI SHCBP1L ABHD18 ATXN7 ENTPD4 TIAM2 WBP4 CMTM6 IQCH CERS4 SNW1 CKAP2 CSTF1 ZNF362 SLC35A5 ORC6 DNAJC28 TNFSF13B SMIM7 EPB41L3
TRMT1L NDUFAF4 SHCBP1 MTF2 TAF5L KCNMB4 ZBTB24 NXT2 TRAPPC2 TTC12 SLC24A3 TASP1 TMEM184C C1orf174 COMMD8 EIF1AX C2CD5 MID1 MTMR9 GYG1 ZCCHC4 CRLF2 USP8 SMC5 FAM174B
RAB8B RAB21 DENND5B SYNJ2BP TBC1D31 CASP1 TIMM17B LONP2 PSPC1 IZUMO4 ZMYM2 CEP70 PPIC NSL1 DSC2 GPATCH2 KLHL28 ZKSCAN5 SPON2 HPRT1 MRPL46 ORC5 YEATS4 RAD51AP1 GOLGA6A
CCDC91 NUP42 ADAM3A MICU2 ADAP2 CEP63 STRADA RBM48 PRPS2 CEP152 RABL3 CDH18 ZNF410 NSUN3 PARPBP SNAP23 RTN1 ATG14 DDIT3 RAB33B SPATA7 SLC33A1 ZSCAN16 KIF3A CCZ1B
GNG10 RNPS1 GK3 GALK2 SMUG1 KIF18A G6PC2 RLIG1 EFCAB11 SHOX2 NFAT5 FBXL15 QPCT ADAMTS3 BRCA2 TRIP4 FGF13 DAAM1 TFAP2C LRP2BP DHRS7 NSMCE4A ZBED8 HUS1 CEP162
SPINK1 SPATA6 BTBD1 GTPBP8 EOGT MTMR6
